# IKBKB KO MOUSE GSE30049 SAMPLE 2246

Organism: Mus musculus
Source: KEA3, kinase perturbations GEO library
Content: genes that change after a single kinase is perturbed (GEO study)

Genes (303):
Lrmda, 2610524H06Rik, Zfta, Pclaf, Tex52, 5730471H19Rik, 5830417I10Rik, Acnat1, Acot12, Acoxl, Acsl3, Adgrg7, Agmo, Agr2, Ahcy, Alb, Alox15, Amph, Ang5, Ankrd1, Anln, Apoa1, Apob, Apoc2, Arhgap11a,
Aspm, Atoh1, Aurka, Aurkb, B3gnt7, BC018473, Birc5, Bpifb2, Brix1, Bub1, Bub1b, Cip2a, Cacybp, Calml4, Ccdc34, Ccna2, Ccnb1, Ccnb2, Ccne1, Ccnf, Cd177, Cd3g, Cdc20, Cdca3, Cdca5,
Cdca7, Cdca8, Cdh17, Cdh2, Cdk1, Cdkn3, Ceacam10, Cenpa, Cenpe, Cenpf, Cenpi, Cenpm, Cenpq, Cep192, Cep55, Ces1c, Cfi, Chek1, Chl1, Cibar1, Ckap2, Cks2, Cldn6, Clmp, Cltrn,
Ctxn1, Cxcl5, Cd55b, Dbf4, Dck, Dcpp1, Dcpp2, Ddah1, Ddc, Depdc1a, Dhfr, Dhrs9, Dlgap5, Dtl, E2f8, Ect2, Enpp1, Ereg, Mela, Esco2, Espl1, Eya4, F2, Fermt1, Fgb,
Fignl1, Fjx1, Fmo1, Gbp4, Gdpd3, Gfpt2, Gm10825, Gm6195, Gnal, Gpa33, Gpr75, Gpsm2, Gtf2e2, Guca2a, Gzmd, H1f3, H1f5, H19, H2-Eb2, H2ac15, H2bc13, H2bc14, H2bc3, H2bc7, Has2,
Hells, H3c15, Hmgcs2, Hmmr, Hnf4a, Homer2, Hpx, Hsd3b2, Hsph1, Htra4, Id1, Ift70b, Igfbp4, Ighm, Ighv1-72, Igk-V28, Igkv1-117, Igkv1-135, Igkv10-96, Igkv5-43, Igsf23, Iho1, Il22ra1, Il23a, Inha,
Ints2, Iqgap2, Iqgap3, Itga2, Itih2, Jchain, Jpt1, Kif11, Kif15, Kif18a, Kif20b, Kif22, Kif23, Kif2c, Klk1b22, Knl1, Knstrn, Kntc1, Lgr4, LOC435333, Lsm3, Ly6d, Ly6i, Lypd8, Lyz1,
Mad2l1, Mastl, Mcm2, Mcm7, Mex3a, Mfap1b, Mfge8, Mis18bp1, Mki67, Mmp13, Morc4, Morn4, Moxd1, Mycn, Ncam1, Ncapg, Ncaph, Ncs1, Neil3, Neto2, Nme1, Nnat, Nop58, Nr1h5, Ca2,
Nuf2, Nusap1, Onecut2, Pf4, Phgdh, Pimreg, Pipox, Pla2g7, Plac8, Plch1, Plk1, Pnliprp1, Pole, Pole2, Polr1b, Prim1, Prom2, Prr11, Ptgs2, Pthlh, Pvt1, Pycr1, Racgap1, Rad51, Rad54b,
Rap1gap2, Rbp4, Retnlb, Retnlg, Rhobtb3, Rida, Rnase2a, Rpa3, Rrm1, Rrm2, S100a6, Sack1d, Scgb3a2, Sgo1, Shcbp1, Ska2, Ska3, Skp2, Slc26a4, Slc38a1, Slc7a11, Slfn8, Smarca1, Smc2, Smo,
Snora34, Snora33, Snora65, Snora73a, Snora73b, Snord118, Snord14d, Snrpe, Sox4, Spag5, Spc25, Spink1, Spink5, Srd5a1, Stard4, Steap4, Stil, Stmn1, Stra6, Stra8, Taf15, Tbc1d31, Tdo2, Tfap2b, Tff3,
Ticrr, Timp1, Tm4sf4, Tm4sf5, Tnip3, Top2a, Tpx2, Trim59, Trip13, Ift70a2, Ttk, Ttr, Tvp23a, Ube2c, Ugt2b34, Ugt8a, Vcam1, Vcan, Vil1, Vnn1, Vsig1, Wnk3, Wsb1, Kbtbd6, Zdhhc2,
Zfp146, Zfp605, Zfp949
